homochlorcyclizine
Homo sapiens, DSigDB

Evidence: expression signature from Connectivity Map microarrays

Up in HL60 cells (1):
- SPP1 (secreted phosphoprotein 1)

Up in MCF7 cells (8):
- BHLHE40 (basic helix-loop-helix family member e40)
- DUSP4 (dual specificity phosphatase 4)
- KLHL24 (kelch like family member 24)
- SLC7A11 (solute carrier family 7 member 11)
- GDF15 (growth differentiation factor 15)
- EGR1 (early growth response 1)
- MAFF (MAF bZIP transcription factor F)
- DDIT4 (DNA damage inducible transcript 4)

Up in PC3 cells (30):
- ADRB2 (adrenoceptor beta 2)
- AMIGO2 (adhesion molecule with Ig like domain 2)
- ATF3 (activating transcription factor 3)
- C8orf44-SGK3 (C8orf44-SGK3 readthrough)
- CCN1 (cellular communication network factor 1)
- CTH (cystathionine gamma-lyase)
- CXCL2 (C-X-C motif chemokine ligand 2)
- CXCL8 (C-X-C motif chemokine ligand 8)
- DDIT3 (DNA damage inducible transcript 3)
- DENND3 (DENN domain containing 3)
- GADD45B (growth arrest and DNA damage inducible beta)
- GDF15 (growth differentiation factor 15)
- GPR176 (G protein-coupled receptor 176)
- GPRC5B (G protein-coupled receptor class C group 5 member B)
- HERPUD1 (homocysteine inducible ER protein with ubiquitin like domain 1)
- HSPA5 (heat shock protein family A (Hsp70) member 5)
- INSIG1 (insulin induced gene 1)
- PAWR (pro-apoptotic WT1 regulator)
- SDF2L1 (stromal cell derived factor 2 like 1)
- SEL1L (SEL1L adaptor subunit of SYVN1 ubiquitin ligase)
- SERPINE1 (serpin family E member 1)
- SGK3 (serum/glucocorticoid regulated kinase family member 3)
- SLC4A7 (solute carrier family 4 member 7)
- SOCS2 (suppressor of cytokine signaling 2)
- SQSTM1 (sequestosome 1)
- TGFB2 (transforming growth factor beta 2)
- TMEM50B (transmembrane protein 50B)
- TNFAIP3 (TNF alpha induced protein 3)
- TRIB3 (tribbles pseudokinase 3)
- WIPI1 (WD repeat domain, phosphoinositide interacting 1)
